# BBS9

Organism: Homo sapiens
Source: Harmonizome dataset LINCS L1000 CMAP CRISPR Knockout Consensus Signatures
Set type: gene perturbation
Association: gene-gene associations by differential expression of gene A following perturbation of gene B
Measurement: gene expression by L1000 assay

Bardet-Biedl syndrome 9. This gene is downregulated by parathyroid hormone in osteoblastic cells, and therefore, is thought to be involved in parathyroid hormone action in bones. The exact function of this gene has not yet been determined. Alternatively spliced transcript variants encoding different isoforms have been identified. [provided by RefSeq, Jul 2008] (NCBI Entrez Gene Database, 27241)

Increased expression (250):
S100A9, S100A8, CSTA, CXCL14, S100A2, GJA1, FGFR3, BPHL, HBB, RPS4Y1, PRDX2, LYZ, RPA3, POLE2, IDH2, DCXR, AQP3, PLK1, TMSB15A, IGFBP2, RNASE6, METRN, BIRC5, NMU, S100A7,
PRIM1, RNASE1, SRGN, LAGE3, GLO1, HS2ST1, CCNF, SFN, HADHA, CDCA4, LSM2, ARL3, PSMD10, SPINK5, NQO2, ENO2, SIVA1, NRGN, VBP1, THYN1, HPF1, ITGAE, ECI2, SDC1, BMP4,
GSTO1, KRT1, MECOM, RNASEH2A, CD48, MMP12, FST, DAXX, CXADR, HSDL2, COX7B, EVI2A, ACAT2, NDUFA7, AK4, GGH, HAT1, OIP5, SKP1, RLIG1, ITGB3BP, MDFIC, KRT5, CDKN2C, S100A12,
CASP2, SDC2, CETN2, NTS, SCD, ACP3, TMEM45A, AKR7A2, NRN1, FAM162A, PIMREG, CRIP2, LCN2, KRT13, LAPTM5, CCNA2, DEGS1, KDM5D, FRZB, MRPL39, NELL2, SLC2A4RG, B3GNT1, PECR, TMEM14B,
NETO2, MAP2K6, FABP5, SPARC, ASF1A, PRPF4, HTRA1, TAF9B, CLC, SLC6A8, FCER1A, TDP2, MRPS18B, LSM5, CHN1, ASF1B, HBD, WFDC1, RPS5, CCR2, PLPBP, IMPA2, IL10RB, EAPP, DACH1,
TECR, DCUN1D4, KIF20A, TYROBP, MAT2B, SNRPG, PLAT, DHFR, PEX2, NDUFAB1, OLFM4, TDP1, COXFA4, CD9, LGALS13, ZNF395, PPA2, ADORA2B, LORICRIN, COPS4, NUSAP1, LPAR6, NDUFB6, GCHFR, DHRS3,
COPS7A, ADRA2A, TFDP1, TYRP1, LYPLA1, TPGS2, KLRB1, HSPA13, ADK, BCL7C, SPRR1B, NREP, H2AZ2, EIF1AY, PTPRZ1, MNDA, ARRB2, SKIC8, MYCL, WDR76, SPC25, NEIL3, ERI2, DLGAP5, EIF3I,
IFT46, FCGR3B, JCHAIN, PTGS2, ALDOC, RGCC, NUDT21, CCR1, FBP1, PLBD1, CYP2B6, GEMIN2, ZCCHC10, GINS1, SFTPC, CD2, POLE3, ID4, ADI1, CCP110, PXMP2, KRT10, KRT2, RNF5, NUP37,
DPEP1, SCNN1A, DCK, COLEC12, SUMO3, PITPNC1, CD320, LGALS1, NSL1, NDUFB5, PI3, PLN, ANKRD46, PRDX4, YWHAE, TMX1, ABT1, TMEM106C, FCN1, RMI1, RPL39L, EAF2, EGLN3, SDHAF3, GLB1,
CALML3, CDCA3, UMOD, STXBP2, BCL11A, RPL36, CDKN3, PSMA2, LMNB1, DCAF10, MRPL42, LTBP1, MAGT1, SLC37A4, TACSTD2, ST6GAL1, COMMD8, EIF4EBP1, PTMS, SAMSN1, BBLN, ASH2L, MAL, GLTP, SLIRP

Decreased expression (250):
HSPA1A, PEG10, XIC, SPRED2, NEAT1, CDKN1A, PLK2, LGALS3BP, CRYAB, TENT5A, IFI27, IRS2, GOLGA8A, CXCL13, TIPARP, CUX1, HSPH1, AZGP1, AKR1B10, DUSP5, FIS1, NRCAM, PXDN, SCGB2A2, RFTN1,
STK26, EGR1, NOTCH2NLA, KRT7, IL6, SGK1, C1S, FNDC3B, ABAT, INPP4B, USP47, SLC38A1, TSC22D1, JAK1, AKAP12, FTH1, TRIO, FN1, C3, AIM2, NPC1, SQSTM1, TRIM22, SENP6, TFF1,
MLXIP, DST, GLS, PPFIA1, GALNT7, ALDH1A1, AKAP9, TPD52L1, MYC, TNFRSF10B, GNA11, FGB, DNAJB2, MBNL2, RRAGC, MFAP5, SFRP1, MVP, MMP1, TCTA, SGCE, ISLR, CTSA, CHGB, NBPF10,
PDE4DIP, MTCL1, PPP1R15A, ATP9A, STAT1, IRS1, RET, BAZ2B, DYNLL1, HMGCS1, DNAJC2, HSPB8, IER5, KLHL41, PALLD, SOX4, KMT5B, HTATIP2, ARHGEF7, OPN3, FHL2, EPB41L3, DNAJA3, H2BC12, RGS13,
FGA, BMP2, WASL, SCAF4, ZFAND5, MGLL, MCM2, GOLGB1, AKR1C2, KRT18, TAOK3, AMDHD2, SLC2A6, TIMP1, KLF6, PILRB, DEPTOR, DDX3X, PRSS23, AHSA1, USP9X, DMTF1, NOTCH2, PHACTR2, RELB,
LAMB1, NCOA3, PLCB4, GAB2, CDV3, FGG, RUFY3, FOXO1, TTC39A, BAG3, SLC19A2, IGF2R, TXNRD1, EXT1, LIPG, TGM2, NPY1R, TM4SF1, ANKRD11, VAMP1, MAGED1, NR4A1, SCGB1D2, EIF5B, MAN2A1,
SLC35D1, CCN3, KPNB1, TTN, VGLL4, TSC22D2, PARP12, STC2, MYH9, KLHL24, ATP1B1, CYP1B1, ASS1, RNF103, FAM110B, GPX3, STAT6, SERPINA3, SMURF1, CCN2, GAREM1, GALNT14, FNBP4, STX16, MIR22HG,
ZNF91, TASOR2, NAMPT, FHL1, TRIP6, RRBP1, SULT1C2, WASHC4, P4HA2, IGHMBP2, UBR4, TNNC1, TTC17, TNFAIP3, KCNJ16, TRANK1, MAMLD1, MAGEA4, SFRP4, APOD, GPNMB, TNS3, MED13, IGF1R, PNN,
POSTN, ITSN2, ESF1, TRRAP, IL32, MICAL1, ANKRD10, IRF9, SERPING1, FOSB, MAGEA1, PIEZO2, ZBTB35, GATA6, RANBP2, DGKD, CCNG2, RBPMS, OXTR, TP53BP2, EGR2, FOXO3, ENTPD4, ATF7IP, ISG15,
PHIP, KHNYN, KRT19, RND3, KLF9, LRP4, KTN1, MBOAT7, NKTR, PTGER4, MAGEA3, COPB2, FADS3, ARMCX1, PXDC1, CXCL2, PLA2G4C, NARS1, TOB2, MYBPC1, KLF2, PAPSS2, TAC1, OFD1, CKM

Link: https://ncbi.nlm.nih.gov/gene/27241
